# geldanamycin-1653

Organism: Homo sapiens
Source: Harmonizome dataset CMAP Signatures of Differentially Expressed Genes for Small Molecules
Set type: small molecule perturbation
Association: gene-small molecule associations by differential expression of gene following small molecule perturbation
Measurement: gene expression by microarray

Increased expression (100):
- ABHD3 (abhydrolase domain containing 3, phospholipase)
- ABHD4 (abhydrolase domain containing 4, N-acyl phospholipase B)
- ADCY7 (adenylate cyclase 7)
- ADM (adrenomedullin)
- AHSA1 (activator of HSP90 ATPase activity 1)
- ALDH3B1 (aldehyde dehydrogenase 3 family member B1)
- ANK3 (ankyrin 3)
- ARG2 (arginase 2)
- ARHGAP35 (Rho GTPase activating protein 35)
- ARID3B (AT-rich interaction domain 3B)
- ATF2 (activating transcription factor 2)
- ATP5F1C (ATP synthase F1 subunit gamma)
- BAG2 (BAG cochaperone 2)
- BMP4 (bone morphogenetic protein 4)
- BRD3OS (BRD3 opposite strand)
- BST2 (bone marrow stromal cell antigen 2)
- BTG2 (BTG anti-proliferation factor 2)
- CACYBP (calcyclin binding protein)
- CASP8 (caspase 8)
- CCNG2 (cyclin G2)
- CD58 (CD58 molecule)
- CENPC (centromere protein C)
- CHORDC1 (cysteine and histidine rich domain containing 1)
- CHRM3 (cholinergic receptor muscarinic 3)
- CSRP2 (cysteine and glycine rich protein 2)
- CTH (cystathionine gamma-lyase)
- CYP1A2 (cytochrome P450 family 1 subfamily A member 2)
- DDIT4 (DNA damage inducible transcript 4)
- DGKE (diacylglycerol kinase epsilon)
- DHRS2 (dehydrogenase/reductase 2)
- DIP2C (DIP2 acetate--CoA ligase C (putative))
- DNAJA1 (DnaJ heat shock protein family (Hsp40) member A1)
- DNAJB1 (DnaJ heat shock protein family (Hsp40) member B1)
- DNAJB4 (DnaJ heat shock protein family (Hsp40) member B4)
- FGFR2 (fibroblast growth factor receptor 2)
- GLRX (glutaredoxin)
- HMGCS1 (3-hydroxy-3-methylglutaryl-CoA synthase 1)
- HNRNPD (heterogeneous nuclear ribonucleoprotein D)
- HOMER3 (homer scaffold protein 3)
- HOXA5 (homeobox A5)
- HSPA13 (heat shock protein family A (Hsp70) member 13)
- HSPA1A (heat shock protein family A (Hsp70) member 1A)
- HSPA1L (heat shock protein family A (Hsp70) member 1 like)
- HSPA4L (heat shock protein family A (Hsp70) member 4 like)
- HSPA6 (heat shock protein family A (Hsp70) member 6)
- HSPH1 (heat shock protein family H (Hsp110) member 1)
- HTATIP2 (HIV-1 Tat interactive protein 2)
- IRS2 (insulin receptor substrate 2)
- LPIN1 (lipin 1)
- MAPKAPK2 (MAPK activated protein kinase 2)
- METTL16 (methyltransferase 16, RNA N6-adenosine)
- MFN2 (mitofusin 2)
- MIR22HG (MIR22 host gene)
- MLLT11 (MLLT11 transcription factor 7 cofactor)
- N4BP2L2 (NEDD4 binding protein 2 like 2)
- NAP1L2 (nucleosome assembly protein 1 like 2)
- NR3C1 (nuclear receptor subfamily 3 group C member 1)
- OR1D2 (olfactory receptor family 1 subfamily D member 2)
- OSBPL1A (oxysterol binding protein like 1A)
- P4HA2 (prolyl 4-hydroxylase subunit alpha 2)
- PCYT1A (phosphate cytidylyltransferase 1A, choline)
- PDCD4 (programmed cell death 4)
- PDIA4 (protein disulfide isomerase family A member 4)
- PDLIM7 (PDZ and LIM domain 7)
- PI4K2A (phosphatidylinositol 4-kinase type 2 alpha)
- PMP22 (peripheral myelin protein 22)
- POLR1HASP (POLR1H antisense, pseudogene)
- PPP2R3A (protein phosphatase 2 regulatory subunit B''alpha)
- PRKCI (protein kinase C iota)
- PROS1 (protein S)
- PSG9 (pregnancy specific beta-1-glycoprotein 9)
- RFPL2 (ret finger protein like 2)
- RGS2 (regulator of G protein signaling 2)
- RPS4Y1 (ribosomal protein S4 Y-linked 1)
- RSRC2 (arginine and serine rich coiled-coil 2)
- SAFB2 (scaffold attachment factor B2)
- SEL1L (SEL1L adaptor subunit of SYVN1 ubiquitin ligase)
- SERPINF1 (serpin family F member 1)
- SERPINH1 (serpin family H member 1)
- SH3BGR (SH3 domain binding glutamate rich protein)
- SIK1 (salt inducible kinase 1)
- SLC5A3 (solute carrier family 5 member 3)
- SLC7A11 (solute carrier family 7 member 11)
- SMURF1 (SMAD specific E3 ubiquitin protein ligase 1)
- SNAP23 (synaptosome associated protein 23)
- SOX9 (SRY-box transcription factor 9)
- SSBP1 (single stranded DNA binding protein 1)
- STARD13 (StAR related lipid transfer domain containing 13)
- STIP1 (stress induced phosphoprotein 1)
- STYK1 (STY kinase 1)
- TENT5C (terminal nucleotidyltransferase 5C)
- TES (testin LIM domain protein)
- TNFSF9 (TNF superfamily member 9)
- TREX1 (three prime repair exonuclease 1)
- TRIM2 (tripartite motif containing 2)
- TSC22D4 (TSC22 domain family member 4)
- TUBGCP3 (tubulin gamma complex component 3)
- ULBP2 (UL16 binding protein 2)
- ZNF165 (zinc finger protein 165)
- ZNF227 (zinc finger protein 227)

Decreased expression (98):
ADCY6, AMPD2, ASPSCR1, ATAD3A, BIK, BRPF1, CAMTA1, CBFA2T3, CBX4, CCDC15, CCNE2, CDT1, CLASRP, CNNM4, COA7, CORO2A, CSTF3, CTPS1, DBNDD1, EEIG1, EGLN2, EGR3, ERCC8, FAN1, FUT1,
GINS4, GUSBP3, HOXC11, HOXC13, ID1, IER2, INHBB, IPO13, IRAK4, ITPKB, KCNN4, KLF10, KMT5A, LAS1L, LIAS, LOC642236, MAST3, METTL2B, MITF, MRM1, MTCL1, MYC, NFE2L3, NFKBIA, NIP7,
NPL, NXT1, OSGEPL1, P2RY2, PARD6A, PCF11, PIGL, POLR1B, POLR1G, POP1, PPRC1, PRKCD, PTPRU, PUS1, PWP2, RAPGEFL1, RBM14, RFNG, RGS16, RIBC2, RIPK4, SCO2, SETMAR, SH2B2, SIDT1,
SLC22A5, SLC25A28, SLC6A14, SMAD7, SPATA2L, ST3GAL1, SYTL2, TEAD3, TFRC, TIPIN, TNFRSF12A, TPCN1, TRAPPC12, TTC4, UAP1L1, UBQLN4, ZNF232, ZNF239, ZNF282, ZNF574, ZNF652, ZNF787, ZXDC
